LJP007 HEPG2 24H-dasatinib-10
Homo sapiens, Enrichr library LINCS L1000 Chem Pert

Set type: genes differentially expressed after treatment with a drug or compound
Resource: https://clue.io/

Up-regulated or higher (36):
AGT, AGTR1, AKR1C1, AKR1C2, ASNS, BASP1, CBS, CHN2, CYP1B1, DDIT4, DDX3Y, DHCR24, EIF4EBP1, ENG, ERBB3, FZD5, GPATCH8, HOXB2, IGF2BP3, KDM5D, KLK11, LRRC17, MTCL1, MTHFD2, OLFML3,
PHGDH, PSAT1, PSCA, SCNN1A, SLC7A1, SLC7A11, SPAG16, STC2, TJP2, TM4SF1, ZNF217

Down-regulated or lower (16):
EXOSC4, CCND2, PTTG1, CA12, SDF2L1, IGFBP7, TNC, CD44, KPNA2, S100A7, XIST, SLN, CCNB1, RAD23B, BMP4, ZDHHC6
